Organism: Homo sapiens
Source: Harmonizome dataset LINCS L1000 CMAP Chemical Perturbation Consensus Signatures
Set type: small molecule perturbation
Association: gene-small molecule associations by differential expression of gene following small molecule perturbation
Measurement: gene expression by L1000 assay

Increased expression (1):
- NFKBIB (NFKB inhibitor beta)

Decreased expression (1):
- PTRH2 (peptidyl-tRNA hydrolase 2)

Gene set: EHPG-piperazine
